BRD-K09951645_dabrafenib_HT29_24_h_3.33_um
Homo sapiens, Harmonizome dataset LINCS L1000 CMAP Signatures of Differentially Expressed Genes for Small Molecules

Set type: small molecule perturbation
Association: gene-small molecule associations by differential expression of gene following small molecule perturbation
Measurement: gene expression by L1000 assay

Increased expression (200):
ATP6V1C1, LAMP2, CDKN1C, IDO1, N4BP2L2, XPNPEP1, RPS4Y1, CFB, SEPHS2, ISG15, VWA5A, TSPAN13, ERBB3, TXNIP, PRSS8, CCPG1, GPX3, HLA-G, BBIP1, CASP7, ETNK1, PSPH, SGK1, VAT1, GCC2,
MUC4, TMPRSS4, CEACAM5, H1-2, PNMA2, GPR137B, MAN1C1, RARRES1, RETREG1, SYT17, HBP1, PDZK1IP1, CITED2, CHMP1B, GSDMB, HLA-DQA1, ADD3, CD24, MAGED2, TUBA1A, AMACR, ADH1C, BDH2, CLDN3, SULT1A2,
VIM, PROM1, MGST3, CEBPA, MFAP5, IFI6, FGFR2, VNN1, YPEL5, GSN, PBX1, PLAAT4, PDCD4, UCP2, TMC5, PTGER4, PECR, SH3BGRL, CAPG, MT1F, PIK3IP1, CLIC5, HMGCL, TSPAN31, CALML4,
IDH1, TSPAN8, DDAH2, FXYD3, PBLD, MAF, CP, RAB29, ITM2C, SNX2, TSPAN1, GATA6, CCNG2, BIRC3, ANKMY2, MXI1, NUPR1, TMSB15A, CD55, TPP1, PXDN, VPS13B, OLFM4, LITAF, SOX4,
NDRG1, GRN, DECR1, RAB9A, ENPP1, IFI27, AGR2, BTN3A2, KLF5, MAOA, ASS1, SULT1A1, CEACAM6, FCGBP, TST, SELENOP, BASP1, CDH1, SLC24A3, H2AC6, KLHL24, CYBA, SLC44A4, ANPEP, CLINT1,
PCK1, TSC22D3, TYROBP, ARMCX3, PRR15L, SI, LCN2, CDH17, MUC16, RNF114, PLAC8, BBOF1, 1060P11.3, CTSA, HLA-E, CKB, GALNT12, QPRT, KLF4, ALDH1A1, BNIP3L, PIK3C2B, TSPAN12, BEX1, CEACAM7,
ACKR3, SQSTM1, TNFSF10, H2BC5, FUCA1, DDIT4, HMOX1, SLC4A4, NPC2, PHGDH, SLC67A1, KRT19, NHERF1, GOLPH3L, ABAT, SLC3A1, FOXO4, CASP10, MVP, ANKRD10, MTSS1, SELENBP1, CFTR, KCNQ1, WDR13,
TMEM59, RNASET2, ANXA4, ATP9A, CLCA1, ELF3, TOX3, EFNA1, PENK, TOX, DAPK1, SST, SLPI, MATN2, MACROH2A1, EPB41L4B, RPL31, LY75, FAM13A, SLC2A10, RNASE1, CREBL2, PBXIP1, NEU1, WDTC1

Decreased expression (118):
ABCE1 AGPAT5 AREG BIRC5 BOP1 BYSL C1QBP CAD CCDC86 CCNA2 CD320 CD44 CDC25A CDC6 CDCA3 CEMIP CENPA CHEK1 COL5A2 COL6A1 CTNNAL1 CTSZ DDX10 DDX21 DDX39A
DKC1 DKK1 DLC1 DNAJC9 DPH2 DTL DUSP2 DUSP6 EFEMP1 EGR1 EIF1AX ELOVL6 EREG EXO1 FABP5 FABP7 FEN1 FOSL1 GAL GINS2 GINS3 GOT2 GRWD1 GTPBP4 HK1
HPRT1 HSP90AB1 HSPA8 HSPD1 IER3 IFRD2 IPO5 KANK1 KIF20A LCK LTF MCM10 MCM3 MCM4 MCM6 MELK MKI67 MRPL3 MRTO4 MYC NDUFAF4 NFIB NME1 NOLC1 NOP16
NOP2 NOP56 ODC1 PAICS PAX5 PDLIM1 PHLDA1 PLK1 PNO1 POLD2 POLE2 POLR1G POSTN PRMT1 PSMD11 PUM3 PUS7 RAN RFC2 RFC3 RIOX2 SCGB2A2 SHC1 SHCBP1 SLC5A6
SPARC SPRY2 SRM SRPRB SUV39H1 SYNCRIP THBD TLR4 TMEM97 TNC TRBC1 TREM1 TRIP13 UBE2S USP13 WDR43 XIST YKT6
